Gene list: Gfi1b KO mouse GSE20655 sample 3013
Species: Mus musculus
Database: Enrichr library Gene Perturbations from GEO
Study: GSE20655
Set type: genes differentially expressed after knockdown, knockout, mutation or overexpression of the named gene
Resource: http://www.ncbi.nlm.nih.gov/geo/

Up-regulated or higher (300):
4631405J19Rik 5430411C19Rik Abcb1b Abhd2 Ache Adcy6 Aff4 AI504432 Airn Ak1 Alox12 Amelx Amy1 Ankrd29 Anxa6 Ap3m2 Apc Apoe Arfip1 Arhgef3 Arl10 Art4 Atp2a3 B230354K17Rik Bbs2
Bcl2a1a Bcl2a1d Bmp2k C1galt1 Ca13 Ca5b Ca8 Cacna1e Calml4 Cap2 Cavin2 Cc2d2a Ccbe1 Ccrl2 Cd180 Cd3g Cd46 Cd9 Cdk12 Cdk6 Cdkl5 Cep55 Chl1 Ciart Clca1
Clca2 Clec1a Clec1b Clec9a Cplane2 Csf2rb2 Cstf3 Cttn Cuedc1 D130062J21Rik Dctn4 Dennd5b Dgke Dhrs3 Dock1 Dsp Dubr E330037G11Rik Ear1 Ear10 Ear12 Ear6 Ehd3 Eid3 F2r
F2rl2 F630111L10Rik Fer Fkbp1b Flnb Fyb1 Fyn Galnt6 Gas2l3 Gata2 Gbp4 Gcsam Gfi1b Gm10419 Gm10644 Gm10759 GM10850 Gm15760 Gm4787 Gnb4 Gp5 Gpr87 Grap2 Grtp1 Gspt2
Gstm2 Gucy1a1 Gucy1b1 H2al1m Hacd3 Havcr2 Hdac9 Hivep2 HPVC-PS I830077J02Rik Ica1 Igkc Igkv10-96 Igkv6-15 IL1F9 Irag1 Itga2b Itgb3 Kcnj5 Kcnrg Kctd1 Khdrbs3 Kif1b Klf8 Lgals1
Lix1l Lrrc8b Lsmem1 Ltbp1 Lypla2 Maoa Map3k20 Med12l Mettl2 Mfge8 Mfsd11 Mfsd2b Mical2 Mid2 Mindy1 Mir20a Mir24-1 Mir28a Mir302b Mir302c Mir302d Mir32 Mir350 Mir370 Mir677
Mir695 Mirlet7f-1 Mknk1 Mtss2 Mug1 Myh9 Myo5c Myo6 Myom1 Mzt2 Naaladl2 Nbas Nbeal1 Nckap1 Ncoa3 Ndrg1 Neb Nexn Nf1 Niban1 Nkg7 Nol4l Npas2 Npff Npr2
Ear2 Nrep Nrgn Nucb2 Nudt11 Nupr1 Or10x4 Or1o4 Or52ac1 Osm P2rx7 P2ry1 Pbx1 Pde10a Pde5a Pf4 Pfkfb2 Pggt1b Pgr Phactr1 Phtf1os Pitpnc1 Plagl1 Pld1 Plek
Plxnc1 Pnet-ps Pnpla8 Poc1b Pon3 Potefam3a Ppbp Ppif Ppil6 Prg2 Prkca Psd3 Psma8 Ptbp2 Ptn Qtrt2 Rab27b Rab2b Rad9b Radx Rai2 Ralgapa2 Rarb Rasgrp3 Reep2
Renbp Rftn1 Rgs10 Rhoj Rnf115 Rnf217 Rnu2-10 Robo3 Samd5 Saxo6 Septin11 Serpina3b Serpine2 Sfxn4 Sgk1 Slc14a1 Gda Slc35d3 Slc35e3 Slc36a4 Slc9a9 Snora23 Snora2b Snord15a Snord33
Snord34 Snord35b Snord49a Snord61 Snord73a Spata22 Spata46 Spats1 Sprr2a2 Srgap3 St8sia6 Stk38l Stk39 Stx3 Syne2 Taf4b Timp3 Tjp1 Tmem184c Tmem215 Tmem243 Tmem273 Tmx4 Tnfsf4 Tnik
Tnip3 Tpk1 Treml1 Trpc6 Ube2e2 Ufsp1 Vcl Vsig2 Vwf Wdr5b Xist Xlr Zc3h12c Pex1 Zfp37 Zfp459 Zfp667 Zfp772 Zfp773 Zfp882 Zfp937 Zfp950 Zfp952 Zfpm1 Zyg11b

Down-regulated or lower (300):
1700048O20Rik, 2010109A12Rik, 3010003L21Rik, 4930466F19Rik, 4930555G01Rik, 5730471H19Rik, 9030619P08Rik, 9430069I07Rik, Abcb4, Abcd2, Acer3, Acot10, Acot9, Add2, Adgrg7, Adss1, Ahsp, Ak4, Akr1c19, Alad, Alas2, Alg14, Anxa3, Aoah, Apool,
Aqp11, Aqp9, Armcx1, Arrb1, Arsb, Art2b, Dok1, Arxes2, Aspn, Atp1b1, Atp1b2, B9d2, BC094916, BC147527, Bcdin3d, Bex2, Bex6, Bglap, Bglap2, Bloc1s3, Blvrb, Brd8dc, Btnl10, C1qtnf12, C330018D20Rik,
Ca1, Camp, Camsap2, Cby1, Ccdc125, Ccdc149, Ccl3, Ccnb1, Ccnc, Ccne1, Cd2, Cd244a, Cd48, Cd59a, Cd74, Cdca3, Cenpa, Cenpw, Cfap141, Cfh, Chi3l1, Cldn13, Clec12a, Cnn3, Col1a1,
Col1a2, Cpox, Crcp, Csgalnact2, Ctse, Ctsg, D330041H03Rik, Dbf4, Dcn, Ddias, Ddx3y, Desi1, Dhcr24, Dhrs11, Dkkl1, Dntt, Eef1e1, Eif2s3y, Elane, Ell2, Enkur, Epb41l3, Epb42, Ermap, Etv3,
F420014N23Rik, Fabp7, Fam169a, Fam171b, Fam72a, Fbp1, Fcgr4, Fcnb, Flt3, Fmr1os, Foxa3, Gen1, Gjb3, Glipr2, Gm12250, Gm14207, Gm16287, Gm5111, Gna15, Got1, Gria3, Gypa, H19, Haao, Hba-a1,
Hbb-b1, Hbb-bt, Hebp1, Hemgn, Hint3, Hmga1b, Ifi209, Ifit1, Ifit3b, Ifitm6, Igf2bp2, Igkj1, Iglc3, Il18rap, Il1r1, Il1rl2, Immp2l, Ipcef1, Irf8, Iscu, Isg20, Isg20l2, Itgb5, Kcnip3, Kdm5d,
Kel, Klhl12, Kmo, Kynu, Lclat1, Lcn2, Lhcgr, Lhpp, LOC433053, Lonrf3, Ltb, Ly6a, Ly6c1, Ly6i, Ly86, Mc2r, Mc5r, Mcemp1, Mir103-2, Mir15a, Mir186, Mir1a-2, Mir351, Mir409, Mirlet7d,
Mnd1, Mrpl54, Ms4a3, Ms4a4b, Ms4a6b, Ms4a6c, Mt2, Mtx2, Mylpf, Myo1d, Nat1, Nat8f1, Ncam2, Npm3-ps1, Nqo1, Nrp1, Nudt9, Nxpe2, Olfm4, Olfm5, Or51ai2, Or5k1b, Otulinl, P2ry10, Padi2,
Pcgf1, Pcp4l1, Pglyrp1, Pglyrp2, Pinx1, Pip4k2c, Pkhd1l1, Pla2g12a, Pmch, Pnp2, Poc1a, Pofut4, Ppp1r18, Prss35, Prtn3, Psmc3ip, Pstpip1, Ptges3l, Pus10, Rarres1, Rassf2, Rhag, Rhd, Rnf113a1, Rnu12,
Rps13, Rsad2, Rsl1, Satb1, Cd36, Sgms2, Sh2d1b1, Sigmar1, Ska3, Sla2, Slc11a2, Slc16a10, Slc25a21, Slc35f2, Slc38a5, Slc4a1, Slco3a1, Smim48, Snora24, Snora34, Snora52, Snora69, Snora73b, Snora74a, Snora7a,
Snord118, Snord1b, Snord49b, Snord58b, Snord68, Snord85, Spaca1, Sparc, Sphk1, Spire1, Spta1, St8sia4, Stom, Tacstd2, Taf12, Taf5l, Tent5a, Tespa1, Tfrc, Tlcd4, Tm2d2, Tmem14c, Tnfrsf26, Tnfsf10, Trdmt1,
Trem3, Trim10, Trim12c, Trim13, Tspan5, Tspan8, Tspo, Tspo2, Tstd2, Tstd3, Ttc8, Tubg1, Ublcp1, Uty, V165-D-J-C mu, Vps37c, Wfdc17, Wfdc2, Zfp30, Zfp420, Zfp429, Zfp788, Zfp931, Zkscan6, Zrsr2-ps1
